Gene list: GPR83 knockdown 96h MCF7
Species: Homo sapiens
Database: Enrichr library L1000 Kinase and GPCR Perturbations
Set type: genes differentially expressed after knockdown, knockout, mutation or overexpression of the named gene
Resource: https://clue.io/

Up-regulated or higher (300):
ABHD18, ACBD4, ACP2, ACTL7A, ADAM22, ADRB2, AGRP, ALG13, AMH, ANKRD17, ANKS1A, AP5S1, AP5Z1, APAF1, APOE, APOO, ARHGEF2, ARL4D, ARR3, ASCL3, ATP10A, ATP1B2, ATXN7L1, AUH, BCAN,
BCKDHA, BCL2L10, BRINP3, BTN2A1, CA5B, CACNA1B, CADM1, CALML3, CANT1, CASP9, CATSPERZ, CCDC15, CCDC40, CCL16, CD300C, CDC23, CDH1, CDK5RAP3, CDKL5, CEACAM3, CEACAM4, CEBPA, CEBPZ, CETN1, CFAP74,
CHAF1A, CHD2, CHRNE, CLCF1, CLOCK, COQ7, COX6B1, CRHR2, CROCC, CROCCP2, CSTF2, CTNNA3, CXXC1, CYP2C19, CYP2C9, CYP3A4, DAZAP1, DCLRE1A, DCT, DDX31, DGKG, DHDDS, DHX29, DHX34, DNAH17,
DSTNP2, EAPP, ECHDC3, EDRF1, EFNA5, EFR3B, EHMT2, ELL, ELP6, ENY2, EPB41L5, EPHA3, EVL, FAM20B, FAM234B, FBXO24, FHOD1, FOXJ1, FRG1, FRMD1, G3BP1, GABRB2, GADD45G, GAMT, GAS6,
GCKR, GDF9, GHITM, GJA8, GLS2, GOLIM4, GOLPH3, GSR, H2AZ2, HDAC4, HEYL, HHAT, HOXA6, HPR, HPS1, HS3ST1, HSF4, IDUA, IFI35, IFT122, IKZF4, IL1A, IL36G, INE1, INPP5B,
INTS9, KHSRP, KIAA0485, KIR3DL1, KLHL28, KRT85, KTN1, LILRA2, LILRB2, LIMK1, LMTK2, LOC100131532, LOC100272228, LOC647070, LONP2, LRRC36, LYL1, MAGI1, MAK, MAP2K5, MAPKAPK5-AS1, MBNL2, MC5R, MCCC2, MCM4,
MDN1, MGC2752, MKLN1, MLANA, MLN, MMP11, MNMIP1, MRPL24, MRPS12, MRPS18B, MST1, MTCH2, MTNR1B, MTREX, MUS81, MYO10, MZF1, NAB2, NCALD, NCAPH2, NDOR1, NDUFAB1, NDUFS3, NEUROG1, NFIC,
NOP14, NOS1, NR0B2, NREP, NSMCE4A, NTRK3, NUCB2, OSBPL1A, OVOL1, P4HB, PARP4, PDHX, PFDN6, PGK1, PHIP, PICALM, PIP4K2B, PKNOX2, PLA2G6, PLAAT2, PLEKHA8P1, PNISR, PNRC1, POFUT1, POLR3E,
PPP6C, PPT2, PRDM8, PRPF19, PRR3, PRRC2A, PRRG4, PTBP1, PTDSS2, PYCR3, RAB11FIP1, RBM6, RDH5, RGS3, RHCG, RORB, RPA4, RPL13, RPL24, RPL32, RPL7A, RPLP0, RPS16, RPS2, RPS23,
RPS24, RPS25, RPS29, RPS3A, RPS4X, RPS5, RPS9, RRN3P1, RUNX1, RXRB, SAFB, SAYSD1, SCCPDH, SCD, SEMA3G, SERPINA4, SHPK, SHTN1, SIGLEC7, SLC35A1, SLC35A5, SLC38A10, SLC43A1, SLC43A3, SLC46A3,
SLC67A1-AS, SLC6A7, SLC7A1, SLC9A3, SLURP1, SMAD5, SMARCAL1, SNX1, SOX3, SPTLC2, SRRT, STAG1, SUB1, SUSD6, SYF2, TCP11, TESK2, TF, TMEM59, TNFSF14, TOB1, TOP3A, TPSG1, TPT1, TRAM2,
TSC1, TTI2, TUB, TULP2, UCHL5, UNC5C, VAV3, VPS13B, WDR1, WDR5B, WDR76, WNT6, WRN, XPO7, YWHAB, ZBP1, ZBTB40, ZCWPW1, ZNF10, ZNF276, ZNF451, ZNF551, ZNF552, ZNF587, ZNF692

Down-regulated or lower (300):
BTF3P11, MDH2, MGC4859, ADAMTS20, RNF2, GH2, CTAGE1, FLJ13224, SLC4A1AP, MBL1P, IL22, CLDN9, PTGDR, ARID4B, SMG5, TIMM23, MGAT4C, CD28, H1-1, LAG3, UBE2H, MAGOH2P, CLCA3P, IQSEC3, ZSCAN32,
DUS4L, TSBP1, DMC1, GBF1, PREX2, OR1E1, KIN, SENP5, LOC100127886, RND3, PRDM9, PVT1, SCNN1G, PAPOLB, ARVCF, DERL1, TEX13B, NIN, ANKRD55, OGG1, ADGB, KRTAP2-4, C8orf44, OR7A5, IL5RA,
DELEC1, MAP9, KIR2DL1, LTN1, SENP3, MTSS1, EMILIN1, AANAT, NPHP1, COL4A3, CHRND, PKD2L2, PAWR, PGBD5, IL26, ATP1B4, SPACA1, AP4E1, HPSE2, PTH, KLHL7, P2RX3, MIA2, MGAT5, TMEM109,
GNRHR, GCM2, PPP3CB, SNTB2, SP4, OSBPL10, ARAP3, CLP1, HIVEP1, HACD3, LINC00574, CADPS, BRD7P3, NAA16, DIAPH2-AS1, HEXA-AS1, INHBB, MRM1, CRYBA1, USP2, LMO7, PPEF2, OR7E87P, CERNA1, JAK2,
CDH12, SLC22A2, TTTY2, ZBTB6, MLNR, FSCN2, LIME1, FABP2, PHF24, DHPS, AREL1, DOCK5, CYP2U1, ZBTB7A, HPS6, PIK3R2, WNT2B, RTEL1, H2AC16, CTDNEP1, LORICRIN, LAMTOR5, SCN11A, ESF1, SH2D3A,
CHRNB4, MTHFR, SQSTM1, AKAP5, DIAPH3, ULK4, IGH, ASIP, PRR16, MMP20, PCDH11Y, KLRD1, BPESC1, ZSCAN12, KIR3DX1, CDH20, CMKLR1, SMURF1, GARRE1, GNAT3, ANKRD12, SMAD3, GNL3LP1, OR7E24, NMRK2,
IL1RAPL1, OR3A1, CHAC1, ZNF134, LYPLA2, ZNF157, SYCE1L, KDELR3, FAM135A, ANKRD34C, BCL11A, RFPL1, SMURF2, MYO15A, ZNF234, AOC2, FZR1, TXNDC9, ADRB3, STAMBPL1, PMCHL1, GRPR, ST13, KIF1C, SOX1,
SLC2A4, HTR3B, ZNF674, FGF7, CCDC85B, SLC5A1, OR2B6, NTAN1, INSRR, PI3, NSUN7, USH2A, KDM4D, SSR1, BAIAP2L2, TGIF2, OLAH, CHPF, IL12B, SPO11, RPS13, IFNA6, TBX5, CALCR, IFNA5,
SPATA31C2, LARGE1, TEX12, OR2F1, PIWIL1, IFNA1, ZNF639, TAS2R7, MIP, TBR1, AOC4P, CD38, CCDC144A, KIF24, OR1G1, KRT84, AP2B1, UTF1, KRTAP4-7, UBE2A, AVL9, IDI2-AS1, IFNA8, RIF1, SLC22A17,
KRT36, KPNA2, APLNR, OTULINL, GNG13, BTBD7, GPR137, ATXN3L, RFX3, CTSV, TUBA3C, ICAM1, TBX4, KPNA3, NOX3, NFKB2, HABP4, N4BP2L1, PPP2R2B, RNF32, CFAP43, KRT38, TONSL, RAVER2, ABCD2,
USP14, KCNV2, DMWD, CPLANE1, GSN-AS1, NRDE2, DGKE, NUFIP1, OR5I1, CNKSR1, ITGB5, NDST4, OPRM1, CSHL1, TGDS, H4C6, ZNF12, MYH14, RPIA, MYF6, PYGO1, TNS4, GARNL3, SIGLEC8, GLP2R,
LOC1720, MSH4, LINC00837, SCN5A, POU3F1, ARHGAP24, SPATA6L, CHD5, RRP1, GPS2, LARP4B, LOC51145, TRAF1, NSD3, DOC2B, YIPF4, POU3F4, MYL3, FTL, MTHFS, CDKL1, VENTXP1, ZCCHC10, IFNA17, KNL1
